Organism: Homo sapiens
Source: Enrichr library LINCS L1000 Chem Pert
Set type: genes differentially expressed after treatment with a drug or compound
Resource: https://clue.io/

Up-regulated or higher (91):
AGL, ANGPT2, ARHGDIA, ATP11B, ATP6V0E1, BCAR3, BCKDHB, BCL6, BTF3P11, CARTPT, CBX8, CEP76, CETN3, COMT, CYP2E1, DIAPH1, DKFZP434A062, DNAH9, DPF2, DPT, DPY19L2P2, GMPPA, GNL3L, GRIN1, H4C11,
HADHA, HNF4A, HSPA13, IDUA, IER3IP1, IFT122, IFT81, IGHM, INO80B, INTS9, ITGA2B, ITGB3, ITPK1, ITSN1, KARS1, KAT7, KAZN, KCNJ13, KCNK7, KCNQ1, KHDRBS3, KNOP1, KPNB1, KRT31, L1CAM,
LAMB4, LDB3, LGI1, LHCGR, LOX, MBD3, MLN, MVB12B, NR2F6, NT5C, OGT, OSBPL7, PNLIPRP2, POGLUT2, PPP1R14B, PPP2R5D, PRPF18, PRY, PSG1, PTMA, RACGAP1, RASGRP2, RFX1, RIMS2, SLC26A1,
SLC29A1, SNHG20, SNTB2, ST3GAL6, TAFAZZIN, TANK, TAOK1, TGFBR2, TMT1A, WWOX, ZKSCAN4, ZNF329, ZNF821, ZNF83, ZNF862, ZNF91

Down-regulated or lower (170):
AAMDC, ACACB, ACO2, ACVR2A, ADCK2, ADD3, ADGRG1, AHCYL1, AK2, AKR1C1, ALOX5AP, AMACR, ANKRD12, AOAH, AP3S2, APC, APOL3, APOL5, ARHGAP25, ARID1A, ARPP19, ASB4, ASMTL, ASPH, ATG3,
ATG4B, ATP5MG, ATP6V1D, ATRAID, BBLN, BLVRB, BMP15, BRD3, BUB1, BZW1, C11orf58, CACNB1, CACNB3, CALM1, CASK, CATSPERG, CCND2, CD24, CD52, CD7, CDH10, CDH20, CDK19, CDKN2AIP, CDX2,
CDYL, CEACAM3, CELSR1, CELSR3, CEP164, CES1, CFAP68, CFHR2, CGRRF1, CHI3L2, CHN2, CHPF2, CIT, CIZ1, CLCA1, CLCC1, CLDN11, CLDN7, CLIC1, CLOCK, CLTA, CNOT7, COL11A2, COL19A1, COL6A1,
CPNE6, CPOX, CRHR2, CRTC1, CSNK1A1, CTBS, CTNNA2, CUL4B, CYP3A43, DGCR6L, DHX34, DLG3, DOCK6, DR1, DRP2, DSPP, DVL1, DYNLT1, E2F8, EFNB1, EGFR, EIF2B3, EIF2S2, EIF6, ELAC1,
ELOC, ELP5, EML2, EML4, EPB41L1, EPS8L1, EPS8L2, ERAL1, ERP44, ESR1, EVI5, EXOC2, FAM186A, FBXL8, FGA, FKBP14, FTH1P5, FUT3, GLB1L, GMNN, GORASP2, GPR18, GRM4, GTF2E2, HAAO,
HADH, HAO2, HCRTR2, HDHD5, HIC2, HIF3A, HTT, ICA1, ICMT, IKBKB, ISL1, KXD1, LMF2, MAP3K12, MBNL1, MEF2C, MICALL1, MIR9-1HG, MKNK1, NET1, NISCH, NUSAP1, OTUB1, PDE4DIP, PFDN6,
PRKACB, PWP1, RALBP1, RBM48, RFC2, RTF2, SKA1, SPDEF, SPDL1, SPP1, STUM, SUGCT, TICAM1, TM9SF3, TMEM161A, TMEM74B, TNFRSF21, TNIP1, UBE3B, VAMP4

Gene set: CPC004 HA1E 24H-erythrosine sodium-10.0
